Organism: Homo sapiens
Source: Harmonizome dataset LINCS L1000 CMAP Signatures of Differentially Expressed Genes for Small Molecules
Set type: small molecule perturbation
Association: gene-small molecule associations by differential expression of gene following small molecule perturbation
Measurement: gene expression by L1000 assay

Increased expression (28):
- 1060P11.3
- ABLIM1 (actin binding LIM protein 1)
- BAMBI (BMP and activin membrane bound inhibitor)
- BASP1 (brain abundant membrane attached signal protein 1)
- C3 (complement C3)
- CP (ceruloplasmin)
- CRIM1 (cysteine rich transmembrane BMP regulator 1)
- DUSP10 (dual specificity phosphatase 10)
- EPB41L3 (erythrocyte membrane protein band 4.1 like 3)
- FEZ2 (fasciculation and elongation protein zeta 2)
- HSPA1A (heat shock protein family A (Hsp70) member 1A)
- IGL (immunoglobulin lambda locus)
- LCN2 (lipocalin 2)
- LTF (lactotransferrin)
- MMP7 (matrix metallopeptidase 7)
- NR2F2 (nuclear receptor subfamily 2 group F member 2)
- OLFM1 (olfactomedin 1)
- PDZK1IP1 (PDZK1 interacting protein 1)
- PTCH1 (patched 1)
- RAB15 (RAB15, member RAS oncogene family)
- RARRES1 (retinoic acid receptor responder 1)
- S100A9 (S100 calcium binding protein A9)
- SERPINA3 (serpin family A member 3)
- SLPI (secretory leukocyte peptidase inhibitor)
- TLE1 (TLE family member 1, transcriptional corepressor)
- UCP2 (uncoupling protein 2)
- VTCN1 (V-set domain containing T cell activation inhibitor 1)
- ZNF586 (zinc finger protein 586)

Decreased expression (27):
- ADH5 (alcohol dehydrogenase 5 (class III), chi polypeptide)
- AREG (amphiregulin)
- ATF3 (activating transcription factor 3)
- AZGP1 (alpha-2-glycoprotein 1, zinc-binding)
- BEX1 (brain expressed X-linked 1)
- BMP2 (bone morphogenetic protein 2)
- CA2 (carbonic anhydrase 2)
- DUSP4 (dual specificity phosphatase 4)
- EGR1 (early growth response 1)
- EGR2 (early growth response 2)
- EREG (epiregulin)
- ERGIC3 (ERGIC and golgi 3)
- FOSL1 (FOS like 1, AP-1 transcription factor subunit)
- G0S2 (G0/G1 switch 2)
- GDF15 (growth differentiation factor 15)
- GEM (GTP binding protein overexpressed in skeletal muscle)
- HBEGF (heparin binding EGF like growth factor)
- IER3 (immediate early response 3)
- LIF (LIF interleukin 6 family cytokine)
- LOX (lysyl oxidase)
- MAFF (MAF bZIP transcription factor F)
- MYC (MYC proto-oncogene, bHLH transcription factor)
- NRGN (neurogranin)
- PCK1 (phosphoenolpyruvate carboxykinase 1)
- PPBP (pro-platelet basic protein)
- SDC4 (syndecan 4)
- SPP1 (secreted phosphoprotein 1)

Set: BRD-K37687095_AZD-8330_BT20_3_h_0.12_um
